Mcf-7 10Nm Treatment Tcdd GSE76608 1
Homo sapiens, Enrichr library RNAseq Automatic GEO Signatures Human

Study: GSE76608
Set type: genes differentially expressed between conditions of a GEO RNA-seq study

Up-regulated or higher (250):
ABCE1 ABCF2 ABCG2 AC240274.1 ACER3 ACOXL ADAP1 AHRR AIRIM AJUBA AKNAD1 ALDH1A3 ALDH3A1 ALDH3A2 ALKBH2 AMD1 AOPEP ARHGEF16 ASTE1 ATP8B1 ATP9A BATF BMF BMPR1B BOD1
BYSL CA5B CA8 CABLES1 CCDC33 CCDC88C CCNJL CD302 CD47 CLCC1 COA7 CPEB4 CREG2 CYP1A1 CYP1B1 CYSRT1 DACT3 DCAF13 DDIT4 DDX21 DDX31 DHX37 DIMT1 DLL1 DLX1
DNMBP DPY19L1 DRD1 DUSP10 DUXAP9 ELF4 EXOC3 FAM110B FAM174B FAM216A FARSB FLRT3 FNBP1L FOSL2 FUBP1 GAD1 GALNT10 GASK1B GDF15 GLDN GNL3 GPAT3 GPR157 GPRC5C GRHL3
HDAC2 HEATR3 HECW2 HES1 HEY1 HOXC11 HS6ST3 IER3 IER5 IFT57 INPP4B KCTD9 KIAA1549 L3HYPDH LAD1 LMCD1 LRATD1 LRIG3 LRP5 LRP8 LTV1 LXN MAP2K6 MAPRE2 MB21D2
MBLAC2 MCM4 MCOLN2 MEGF9 METTL8 MFSD1 MLF1 MSX2 MTMR2 MTMR6 MYC NAA15 NAA25 NADK NBPF1 NDUFAF4 NEDD9 NFE2L2 NHERF2 NIP7 NKD2 NLN NOP2 NPEPPS NR3C1
NRK NSF NTHL1 NUFIP1 NUP58 OTULINL PAK1IP1 PARP4 PDCD2L PDP1 PHEX PITPNM2 PLEKHF1 PNPT1 POLR1B POLR1C PPARG PRPS1 PRRG1 PSD3 PSPC1 PTPRJ PUM3 PURB PUS7
PWP2 PYGL QSOX1 RAB9A RASA2 RASA3 RETREG1 RGPD1 RIOK1 RND1 RND3 RNF141 RNF224 ROCK2 RPP25 RRP15 RUNX2 SALL4 SAMD12 SCARA5 SCUBE2 SERPINE1 SH3BP2 SHISA2 SLC16A14
SLC16A7 SLC25A17 SLC25A24 SLC25A36 SLC27A2 SLC2A11 SLC41A2 SLC44A1 SLC4A7 SLC5A6 SLC7A11 SLC7A5 SMIM5 SNAPC3 SNX25 SRSF7 ST3GAL1 STC2 STRA6 SUPT3H SYDE2 SYT12 TBC1D30 TCP11L2 THBD
THNSL1 TIPARP TMEM102 TMEM120B TMEM243 TMEM45B TMEM87B TMPRSS2 TMTC2 TNFAIP1 TNFRSF11B TPRA1 TRIM16L TRPM6 TSEN2 TSKU TTC39A TTC39B TTC39C TTC9 TUFT1 TXNRD1 UGCG URB2 USP3
UTP20 UTP25 VDR VIPR1 VPS54 WDR3 WDR43 WDR75 WIPI2 WNT5A WSCD1 ZBTB33 ZDHHC21 ZNF121 ZNF146 ZNF202 ZNF239 ZNF254 ZNF443 ZNF480 ZNF525 ZNF669 ZNF860 ZPR1 ZSCAN21

Down-regulated or lower (250):
ABCG1 ABHD2 ACSS1 ADAT3 AFF1 AGPAT1 AKAP5 AMACR ANKRD35 ARHGAP19-SLIT1 ARID5B ATG13 ATP13A2 ATP2A3 ATP6AP1 BBS5 BCAS4 BCL2L2-PABPN1 BRD8 BRI3BP BRINP2 C6orf132 CA2 CACFD1 CASTOR2
CASTOR3P CAVIN1 CBX4 CDK16 CEP131 CERS2 CERS4 CHST1 CISD3 CITED4 CLDN3 CLU CNNM2 CRACD CRIP2 CSRNP1 CTDSP2 CTSD CYP26B1 DGCR6L DKK1 DOK7 DYRK1B E2F2 ELAPOR2
EML2 ENTPD8 ENTREP1 EPHA2 EVL FAM20C FAM234B FAM43A FAT4 FAXDC2 FMN1 FOXC1 FOXD1 FOXO3 FURIN FUT4 GAB1 GAS2L1 GATA2 GATA6 GGA2 GID4 GLCCI1 GLI4 GLIS2
GLMP GOLM1 GPER1 GPRC5A GREB1L GSC H1-10 H4C15 HLA-C HOXB7 HS3ST6 HSPB8 IFIH1 IL17RB IL4R INKA2 INSR INTS15 IRX2 ITGA6 JAG1 JAK2 JUND KALRN KANK2
KCNF1 KDELR1 KDM7A KIF21A KIF26A KLHL2 LDLRAP1 LFNG LIPH LMX1B LRRC74BNL LRRFIP2 LSR LTBP1 LYN MAFB MAP1B MAP3K3 MAST3 MBOAT1 MBOAT7 MDK MECOM MEF2D MGLL
MINDY1 MIR1199 MMP16 MTA1 MYB MYBL2 MYCL N4BP2L1 NACC2 NAV2 NET1 NHSL1 NIBAN1 NIBAN2 NINJ1 NKX3-2 NPHP3-ACAD11 NPIPA3 NR2F6 NR5A2 NTN1 NXPH3 OSCAR OSR2 OVOL2
PCDH1 PDGFA PDK2 PGR PHLDA1 PIK3IP1 PIK3R2 POLH POLR2J4 PPL PPP1R13L PPP1R3B PRKACA PRKCE PRRT1 PRSS23 PSMB6 PTP4A3 PTPRH RAB3B RAPGEFL1 RARA RASGEF1B RCL1 REEP6
RET RGPD2 RNF103 RNF152 RP11-295K3.1 RP11-745O10.4 RTL10 RTL8C RUBCNL SCIMP SEC14L5 SEMA5A SESN2 SGK3 SHKBP1 SIX4 SLC25A1 SLC29A1 SLC30A1 SLC35C1 SLC43A2 SLC6A14 SLITRK4 SNRPF SNX8
SPEG SYBU SYNC SYT7 SYTL4 TAB1 TBX2 TCAF1P1 TECR TEDC2 TENT5A TEX14 TFAP2C TGIF2 TIFA TMCC1 TMEM143 TMEM164 TMEM238 TMEM51 TMPRSS4 TMT1A TP73 TSC22D3 TSPAN12
TTC7A TUBA3D UBALD2 UBE2H UBFD1 UBN1 UHRF1 UNC5C UNKL UPK3B VIL1 WBP2NL WFS1 XYLT1 XYLT2 YPEL3 ZCCHC24 ZER1 ZFYVE1 ZFYVE21 ZNF467 ZNF488 ZNF517 ZSCAN18 ZYX
